# Rnaseq Amcase-Expressing Lung Epithelial GSE97196 1

Organism: Mus musculus
Source: Enrichr library RNAseq Automatic GEO Signatures Mouse
Set type: genes differentially expressed between conditions of a GEO RNA-seq study

Up-regulated or higher (250):
AC152063.15, Acer2, Ackr3, Ackr4, Acot2, Adamts2, Adcy4, Adgrg6, Adh1, Adh7, Aldh1a1, Amigo2, Anapc13, Angptl4, Apln, Aplnr, Aqp1, Arhgef3, Armcx4, Atp2b2, BC028528, BC048546, Bcl2a1a, Bgn, Birc5,
Bmp6, C4b, Calcrl, Cav1, Cavin2, Ccm2l, Ccnb1, Ccnb2, Cd34, Cd38, Cd59a, Cd93, Cdca3, Cdh5, Cenpa, Ces2g, Cfh, Chad, Ckap2l, Cldn10, Cldn5, Clec14a, Clec2d, Cmtm3, Cnn3,
Col5a1, Col5a2, Colgalt2, Cpe, Cst8, Ctla2a, Cxcl12, Cyp2f2, Cyyr1, Dab2, Dmkn, Dnah8, Dpysl3, Dynlrb1, Ecm1, Ecscr, Edil3, Edn1, Efnb2, Egfl7, Ehd4, Elmo1, Emcn, Emp1, Eng,
Enpp2, Epb41l2, Erg, Ets1, Fam171a1, Fhl1, Fkbp7, Fmnl3, Fmo1, Fmo2, Fzd4, Gabrp, Gask1b, Gbp3, Gimap1, Gimap4, Gimap6, Gimap8, Gja4, Gm29216, Gna14, Gpc3, Gstm2, Gsto1, Hey1,
Hilpda, Hmcn1, Hpgd, Ifi203-ps, Ifi27l2a, Ifitm3, Igf1r, Igfbp4, Itprid1, Jam2, Kcnh1, Kdr, Kif20a, Kit, Ldb2, Lims2, Lipa, Lix1l, Lmo2, Loxl1, Lrrc26, Ltbp1, Ltbp4, Mcc, Mcm3,
Mdk, Meis1, Mfap2, Mgat3, Mgp, Mgst2, Mki67, Mmp2, Mmrn2, Mndal, mt-Co2, mt-Co3, mt-Nd1, Muc16, Mycl, Myct1, Nav1, Ncald, Ndn, Nid1, Nrarp, Nxpe4, Oasl2, Ogn, Palmd,
Parvb, Pcbp3, Pcdh7, Pcsk5, Pde3a, Pdlim7, Pear1, Pecam1, Piezo2, Pitpnc1, Pkhd1l1, Pla2g1b, Plekho1, Plin2, Pllp, Plpp1, Plpp3, Plscr4, Pltp, Plvap, Podxl, Prelp, Prickle1, Prickle2, Prkch,
Prss12, Ptprd, Pxdn, Racgap1, Ramp2, Rarres2, Rasgrp3, Rasip1, Rassf9, Rcsd1, Rgl1, Rgs12, Rhoj, Rpl35rt, Rps24, Rps25-ps1, Rtl8a, Rtp4, S100a1, S1pr1, Scgb1a1, Scgb3a2, Scn3b, Scn7a, Sema3c,
Sema3f, Sema6a, Sema6d, Serpinb1a, Serping1, Sfrp2, Sgk1, She, Slc16a9, Slc25a37, Slc29a1, Slc43a3, Smtn, Sox17, Sp100, Spag5, Sparcl1, Spry4, Srgap1, Srgn, St8sia4, Stab1, Stmn2, Synpo2, Tcf4,
Tcim, Tead2, Tek, Tie1, Tmem100, Tmem204, Tmod2, Tnfsf10, Top2a, Tpx2, Trib2, Tspan13, Tspan18, Tspan7, Ube2c, Ubl5, Unc45b, Upk3b, Vim, Vsir, Vstm5, Vwf, Xaf1, Zcchc24, Zeb1

Down-regulated or lower (250):
Aacs, Abca2, Adam9, Adcy7, Adnp, Adora2b, Aff1, Aff4, Ajuba, Akap1, Akap11, Akap13, Alg10, Ano1, Ap2a1, Ap5b1, Aqp5, Arfgef1, Arfgef2, Arhgap45, Arhgef17, Arrdc3, Atf6b, Atg2b, Atl3,
Atp13a3, Atp7b, Atp8a1, Atrnl1, Atxn1, Avpr1a, B230219D22Rik, Baiap3, Bcl9, Bcl9l, Bcor, Bend7, Bhmt2, Bicc1, Bltp2, Btaf1, C77370, Cabin1, Camsap2, CCL21C, Cdc42bpg, Celf1, Celsr1, Cep170b, Cgn,
Cgnl1, Ciita, Cmtm4, Cnot12, Col12a1, Crkl, Cry1, Ctps1, Cxadr, Cyb561a3, D5Ertd579e, Dab2ip, Dag1, Dclk1, Ddx21, Dgcr2, Dock5, Dr1, Dsp, Dync1h1, Edem1, Efcab5, Eif4g1, Elmo2, Eml6,
Enpep, Entpd4, Ermp1, Etv3, Fads3, Fam91a1, Farp1, Farp2, Fasn, Fat1, Fchsd2, Fer1l5, Flna, Gdnf, Glg1, Gm10600, Gm15470, Gm26920, GM28046, Gnai1, Gprc5b, Gramd2a, H6pd, Heca, Herc2,
Hif1an, Hipk2, Hivep1, Hmgcr, Hs2st1, Hsd17b7, Hsp90ab1, Hspb1, Hyou1, Icmt, Igf2r, Il1r1, Irgq, Itga3, Itgav, Itpr1, Itprid2, Jade2, Kbtbd11, Kdm4b, Kdm6b, Khsrp, Kif16b, Kif1b, Kif1c,
Kif21a, Kif5b, Ldlr, Lemd3, Lmbrd2, Lrch1, Lrp6, Lrrk1, Lss, Lzts2, Madd, Mafg, Map3k9, Matn4, Mef2d, Megf9, Mfn2, Mib1, Mtcl2, Mybbp1a, Myh14, Myh9, Mylk, Myo1b, Myo5b,
Myof, Nbas, Nbeal1, Ndnf, Ndst1, Nebl, Nf2, Nfe2l1, Nfkb1, Nfkb2, Nhsl3, Nipa1, Notum, Npnt, Npr1, Opa3, Otud4, P2ry2, Pcdhga10, Pcdhga11, Pcyt1a, Pfas, Pfkfb2, Pigg, Pik3r1,
Pip4k2c, Pitpnm3, Pja2, Plxna4, Plxnb1, Ppm1b, Ppp1r26, Prkaa2, Prkar2a, Prkci, Ptpn1, Ptprf, Tns1, Rab11fip1, Rasef, Rassf8, Rnf19b, Rnf216, Rnf43, Rnf44, Rora, Rprd2, Rrm2b, Rtkn2, Scd2,
Scrib, Sec24d, Sema3b, Sema4f, Sesn3, Setx, Slc12a2, Slc23a2, Slc26a4, Slc2a1, Slc39a4, Slc44a2, Smad4, Smcr8, Sorcs2, Sort1, Sox4, Src, Srebf1, Srebf2, Stk35, Sympk, Syne2, Tent5a, Tgfb3,
Tle3, TMEM28, Tnfrsf1b, Tnrc18, Togaram1, Togaram2, Tor4a, Trak2, Trio, Tshz1, Tspyl4, Ugt1a6b, Ulk2, Utrn, Vgll4, Wnt3a, Wwc2, Xpc, Zbtb5, Zfp106, Zfp704, Zfyve1, Zfyve28, Zscan25, Zxdb

Study: GSE97196
